Organism: Homo sapiens
Source: Harmonizome dataset Tahoe Therapeutics Tahoe 100M Perturbation Atlas
Set type: drug perturbation
Association: gene-drug perturbation associations by differential expression of gene following drug perturbation
Measurement: gene expression by RNA-seq

Increased expression (100):
FLNB, TRIO, MEF2A, SLC35F3, PODXL, ITGA6, RICTOR, PLEC, ESYT2, SPAG9, NDRG1, HNRNPU, MYH9, SLK, MYO10, EZR, LAMC1, ANXA2, MYOF, SULF1, KDM6A, HERC3, ADM, HNRNPA2B1, ANKRD11,
FHIP1A, CUL4B, EFHD2, PDIA3, OGA, BNIP3L, ADAMTS16, GRB10, NAB1, KCNMA1, ARRDC3, ITGB1, KLF7, BHLHE40, GOLGA4, PTMA, ANLN, NCOR2, ERO1A, PALM2AKAP2, KCNK1, CANX, ASAP2, FAM13A, NUP58,
EMP1, SQLE, FUT8, TAGLN2, MBOAT2, FMNL2, MATR3, HSP90B1, CNN3, ZNF292, PPP1R15A, PTPRJ, SLMAP, ITCH, ATP13A3, ADAM9, PFKFB2, COPA, PGK1, RNF145, SUCO, KIAA1217, CALM2, AHNAK, LMO7,
QKI, CLU, MAP4K4, NAMPT, YOD1, GANAB, FAM162A, MSN, HELZ, KRT6A, DCBLD2, KDM3A, HIVEP3, EGLN1, EEF1A1, PPARG, PDK3, ANXA1, LRRFIP2, ARID4B, INSIG2, COLEC11, KDM7A, CEP170, CD47

Decreased expression (100):
- CD55 (CD55 molecule (Cromer blood group))
- GAPDH (glyceraldehyde-3-phosphate dehydrogenase)
- UBC (ubiquitin C)
- LOC112694756 (uncharaterized LOC112694756)
- TMSB4X (thymosin beta 4 X-linked)
- HLA-B (major histocompatibility complex, class I, B)
- MBNL1 (muscleblind like splicing regulator 1)
- INTS6 (integrator complex subunit 6)
- FOXP1 (forkhead box P1)
- RPS27A (ribosomal protein S27a)
- CNTNAP3 (contactin associated protein family member 3)
- ATP1B1 (ATPase Na+/K+ transporting subunit beta 1)
- EXT1 (exostosin glycosyltransferase 1)
- MARCKS (myristoylated alanine rich protein kinase C substrate)
- TMSB10 (thymosin beta 10)
- GNAS (GNAS complex locus)
- KLF5 (KLF transcription factor 5)
- MT1X (metallothionein 1X)
- IGF2 (insulin like growth factor 2)
- GNB1 (G protein subunit beta 1)
- PDLIM5 (PDZ and LIM domain 5)
- IFIT3 (interferon induced protein with tetratricopeptide repeats 3)
- HMGA2 (high mobility group AT-hook 2)
- OSMR (oncostatin M receptor)
- HM13 (histocompatibility minor 13)
- SMYD3 (SET and MYND domain containing 3)
- RABGAP1L (RAB GTPase activating protein 1 like)
- ITGA2 (integrin subunit alpha 2)
- DOK5 (docking protein 5)
- PNRC1 (proline rich nuclear receptor coactivator 1)
- IFI6 (interferon alpha inducible protein 6)
- ACTG1 (actin gamma 1)
- RIGI (RNA sensor RIG-I)
- IFITM3 (interferon induced transmembrane protein 3)
- S100A6 (S100 calcium binding protein A6)
- MT2A (metallothionein 2A)
- ERC2 (ELKS/RAB6-interacting/CAST family member 2)
- ZNFX1 (zinc finger NFX1-type containing 1)
- CYB5R3 (cytochrome b5 reductase 3)
- B2M (beta-2-microglobulin)
- SULF2 (sulfatase 2)
- TXNIP (thioredoxin interacting protein)
- ZC3HAV1 (zinc finger CCCH-type containing, antiviral 1)
- DPYD (dihydropyrimidine dehydrogenase)
- RPS21 (ribosomal protein S21)
- ATM (ATM serine/threonine kinase)
- ANKRD12 (ankyrin repeat domain 12)
- HDAC8 (histone deacetylase 8)
- SOX7 (SRY-box transcription factor 7)
- POTEF (POTE ankyrin domain family member F)
- IFI16 (interferon gamma inducible protein 16)
- MECOM (MDS1 and EVI1 complex locus)
- CDK6 (cyclin dependent kinase 6)
- HLA-E (major histocompatibility complex, class I, E)
- AOPEP (aminopeptidase O (putative))
- IGFBP4 (insulin like growth factor binding protein 4)
- PPDPF (pancreatic progenitor cell differentiation and proliferation factor)
- RPLP1 (ribosomal protein lateral stalk subunit P1)
- PDE4D (phosphodiesterase 4D)
- CDK13 (cyclin dependent kinase 13)
- PLAT (plasminogen activator, tissue type)
- CBFA2T2 (CBFA2/RUNX1 partner transcriptional co-repressor 2)
- NDE1 (nudE neurodevelopment protein 1)
- SAMD9 (sterile alpha motif domain containing 9)
- BPTF (bromodomain PHD finger transcription factor)
- DDX60L (DExD/H-box 60 like)
- DDX17 (DEAD-box helicase 17)
- RPL34 (ribosomal protein L34)
- IFITM1 (interferon induced transmembrane protein 1)
- HERC4 (HECT and RLD domain containing E3 ubiquitin protein ligase 4)
- ZMYND8 (zinc finger MYND-type containing 8)
- MYO9A (myosin IXA)
- ARHGAP29 (Rho GTPase activating protein 29)
- S100A4 (S100 calcium binding protein A4)
- TRIM56 (tripartite motif containing 56)
- MRPS6 (mitochondrial ribosomal protein S6)
- EFNA5 (ephrin A5)
- ARB2A (ARB2 cotranscriptional regulator A)
- PMP22 (peripheral myelin protein 22)
- EIF4G3 (eukaryotic translation initiation factor 4 gamma 3)
- ABL2 (ABL proto-oncogene 2, non-receptor tyrosine kinase)
- MT1E (metallothionein 1E)
- EP300 (EP300 lysine acetyltransferase)
- IFI44L (interferon induced protein 44 like)
- LRRC8A (leucine rich repeat containing 8 VRAC subunit A)
- EGR1 (early growth response 1)
- HSPA5 (heat shock protein family A (Hsp70) member 5)
- WNT2B (Wnt family member 2B)
- SMG6 (SMG6 nonsense mediated mRNA decay factor)
- ATXN1 (ataxin 1)
- PDGFB (platelet derived growth factor subunit B)
- EIF2AK2 (eukaryotic translation initiation factor 2 alpha kinase 2)
- LRRFIP1 (LRR binding FLII interacting protein 1)
- LUZP1 (leucine zipper protein 1)
- BLZF1 (basic leucine zipper nuclear factor 1)
- RPS24 (ribosomal protein S24)
- BRIP1 (BRCA1 interacting DNA helicase 1)
- MEIS2 (Meis homeobox 2)
- ZBTB20 (zinc finger and BTB domain containing 20)
- SP100 (SP100 nuclear body protein)

Gene set: Ligustrazine_Hs 766T
Ligustrazine perturbation in Hs 766T cell line (Tahoe Therapeutics)
